Organism: Homo sapiens
Source: Enrichr library Sciplex Drug Perturbation Signatures 2025
Set type: genes differentially expressed after treatment with a drug or compound
Resource: https://jaspar.elixir.no/

Up-regulated or higher (497):
ARMC1, VPS29, QTMAN, AAK1, SRSF4, NCAPG2, STX6, RPRD1A, PARN, ELP6, ENO1, DNMT1, PIF1, FOXRED2, CALM1, XPR1, ARHGAP17, HSP90B1, ATP1A4, IFT54, TAF2, ZNF281, RPL37A, PRAG1, NIPSNAP1,
METTL5, EMP3, ATAD5, AHI1, SUMF1, GPHN, P3H4, CENPF, SIL1, WDR20, PTPN14, GYS1, POLK, PLD5, TIMD4, CYP4F3, EIF3H, BARD1, SENP1, CUEDC1, CHN1, PDE10A, RPH3AL, HERC1, USP47,
S100A10, LASP1, CEP350, CLIC1, RAB18, TMSB10, EIF3D, GTF2I, GPATCH2, NBAS, GNA12, MSRB3, TUBD1, PDS5A, TUBA1B, UGGT2, GDE1, PDE4D, NOP58, VGLL4, G2E3, HSPH1, NCOA3, ABHD12, CA12,
REV3L, IREB2, TAF15, STAU2, NCAPD3, TPT1, SLC3A2, PTGES2, NMD3, NRF1, MAP2K2, CENPP, EEF2K, GPATCH8, RFC5, ERGIC2, RSRC1, KRT8, MRC2, FTL, SLC15A4, FANCC, ZC3H4, ARHGAP11A, TAF3,
PLP2, FAM13A, PMEPA1, MBD5, MAP2K1, NUDT5, CIP2A, GNPDA1, NUP62, USP7, SNX29, MRTFA, RPLP1, MTREX, FGD4, MGST1, AFG2A, ANXA4, RXRA, PIBF1, FRYL, WDR70, COG8, MYO19, GAPDH,
KARS1, VPS25, ANP32B, LOC112694756, AGR2, RTN4, CEP128, MSN, TMEM223, SMYD3, CKAP2, MIS18BP1, ACTN1, COL5A2, RLF, SETD3, ALDH3A1, CDK19, TMEM101, EIF3A, CCDC171, CHFR, CHSY1, PPIB, ELOVL6,
ECT2, SCAMP2, WDHD1, CEP55, ACTN4, CHCHD2, RPL18, AADAC, PFN1, P3H2, FARSB, POLD3, ERC1, CBX5, FAU, ALCAM, GPD2, GNAS, RPL10A, PTBP3, LMBR1, DLGAP5, SORBS3, GTPBP4, DSTYK,
AK1, GABRB3, DENR, DCBLD2, KRT18, POLR2L, FBXO17, PPP6R2, TNFRSF1A, EAPP, PTMA, EMC10, UBR5, HECTD1, ADCY5, UBTF, CHLSN, KSR1, KEAP1, ASXL1, MYOF, IGSF11, EREG, SLC12A2, ZSWIM6,
UBE2I, RPL30, DIAPH2, UBC, FBXW11, SLC7A6, USP34, CMSS1, FLII, LARP4, HACD3, ANXA5, CAPZB, PTPRK, TRPM7, TLK1, PEX14, FN3KRP, UNC93B1, DHDDS, HEATR5B, HNRNPH1, URM1, ARID4B, KNL1,
CKAP5, MKNK2, SYT1, PSMA4, HUWE1, DNAJC7, TNS3, MPHOSPH9, PBX1, RBBP6, RPS4X, ASCC1, VTI1A, FRK, TMEM179B, PA2G4, COX8A, NOP56, STAT1, MARCHF5, KYNU, HSPB1, CNOT2, GPC6, PPP4R3B,
RREB1, INTS6, UNK, HSPD1, FARSA, DNPEP, PRDM4, RPL23A, NR3C1, DOCK7, MARCHF7, MYO1E, ABTB2, KLHL20, RDX, CCNJL, DCXR, FOXK2, GOLIM4, ING5, LRRC23, SERF2, MTRFR, ATXN1, PQBP1,
GCLM, SF3B1, EPB41L5, BASP1, FAM168A, ABL1, RACK1, ENOSF1, SNRPA, FCSK, DLG5, UVRAG, RB1, VEZT, OSGIN2, FRAS1, RPS27A, RPL9, METTL15, BRIP1, REEP4, COA1, CLU, CAVIN1, UBB,
LRRFIP1, HNRNPLL, KPNA4, HNRNPR, ASPM, CYBA, RPS2, ZBED5, EIF4A1, RANBP9, CEP120, ZMYND8, IER5L, TARS1, HSP90AB1, PRPF6, GPC1, RRP7A, CLOCK, HPCAL1, YLPM1, STAMBP, ZZEF1, GRAMD1A, RPL13A,
SLC38A9, SREBF1, SCFD2, BRI3BP, CWC27, PARD3, KIF18B, MYLK, TPR, DCAF7, USP37, ECPAS, EIF5AL1, POLDIP2, ILF3, LRPAP1, IER3, TRRAP, FAM193A, KLHL8, PRKAR2A, HMMR, SCMH1, VOPP1, DNAJC22,
EHD2, COX5B, GPR157, PLEKHG2, MTBP, MUC5AC, TNPO3, LIMD1, FBXO11, ACTG1, AURKA, SERPINB6, TMPO, UIMC1, DCUN1D2, G3BP1, RPL18A, BRWD3, TMBIM6, NBDY, FBXL17, FKRP, GTF3C1, ACLY, CDC42BPA,
TLN1, CDC25C, THADA, BANP, ITGAV, RTN4RL2, MCM10, OAZ1, RPL5, ATP9A, MRPL13, ANKRD12, SMG1, CEP83, ATXN7, SLC35F6, PPP1R9A, POLE, MRPS34, BDP1, SWAP70, PHF8, RPS6KA3, XRCC4, METTL8,
UPF2, KMT2C, PPT1, MYO1B, MZT2B, KIF4A, MAP4K4, MKI67, RFX3, CEP97, TKT, COPS3, SQLE, S100A11, BSG, DDTL, DSPP, KIF20B, ATG7, PKM, B4GALT1, ALDH1A1, MYL6, SERINC1, FLNB,
TPD52, SERPINB1, DNM2, CCNI, SMNDC1, RBM25, ERRFI1, BAZ1B, MED13L, TBX18, CNTLN, RNFT2, SAMD4B, TIAM2, CCDC6, KPNA1, OPN3, TOP2A, UBE2Z, ADAM9, DCLK2, RAB10, LARP4B, ATAD2, CYP24A1,
FBL, CLCC1, NCAPD2, NUCKS1, LCOR, LAMC1, INTS1, PPP2R5E, MAP3K5, NUP160, KIF14, INO80, RRP1B, MBOAT7, TESC, RPS16, PRMT1, KRT81, ZNRF2, GBE1, EGFR, RSU1, RPN2, RFC3, PDE3A,
KMT2D, RPL37, METTL2A, FGG, MTIF2, VDAC2, DKK1, SUGP2, PHGDH, CREBBP, RRBP1, MYO5C, SRPK2, H2AZ2, SMIM14, FAR1, RPL35, NPLOC4, PSD3, TFRC, DTX2, ARHGAP32

Down-regulated or lower (500):
AATF, ABCC2, ABCC3, ABCC4, ACACA, ACBD6, ACSL3, ADCY8, ADGRL2, AGFG1, AGO2, AGPAT5, AKAP12, AKAP13, AKAP9, AKT3, ALPK1, ANAPC11, ANAPC5, ANKH, ANKRD17, ANKRD44, ANTXR1, AOPEP, AP3B1,
APBB2, APLP2, APP, APPBP2, ARB2A, ARHGAP12, ARHGAP26, ARHGAP5, ARHGEF28, ARHGEF3, ARL15, ARSL, ASAP1, ASH1L, ASPH, ATAD2B, ATE1, ATP2A2, ATP5F1B, ATP6V1A, ATP8B1, ATXN10, AXL, BAIAP2L1, BCAP31,
BCAS3, BCL11B, BCL2L1, BCL2L13, BIRC6, BLMH, BMPR1A, BMPR1B, BMPR2, BRAF, BTBD7, CABIN1, CACNA1D, CALD1, CALU, CANX, CCDC80, CCND3, CCT4, CD151, CD44, CD46, CDC42SE2, CDK12, CDK13,
CDR2, CEBPZ, CEP290, CEP295, CHKA, CHMP4B, CLDN2, CLIP1, CLIP2, CLSTN1, CMIP, CNKSR3, CNOT10, CNTN1, CNTNAP3B, COG7, COL4A5, COP1, CP, CPNE4, CPSF6, CPT1A, CRK, CRLF3, CS,
CSDE1, CSRP1, CSTPP1, CTBP2, CTNNB1, CTSB, CTTN, CUL5, CUX1, CYSTM1, DCP1A, DDHD1, DENND1A, DENND5B, DESI2, DGLUCY, DHCR7, DHRS3, DHX30, DHX57, DHX9, DIS3L2, DLGAP3, DNAAF9, DNAJC5,
DNM3, DNMBP, DNMT3A, DOCK1, DOCK5, DSCAML1, DST, DYRK1A, EBF1, ECE1, EFL1, EFNA5, EHBP1, EIF2S3, EIF4G1, EIF4G3, ELL2, EMC4, EML4, EPN2, EPS8, ERC2, ETNK1, EVA1C, EVI5,
FAM168B, FAM222B, FBXO21, FBXO34, FBXW7, FLNA, FMNL2, FOSL1, FOXP1, FTO, FUS, FUT8, GALM, GATAD2A, GFPT1, GGNBP2, GLIS3, GOLGA4, GPCPD1, GPRC5A, GRAMD1B, GRIN2D, GSK3B, GULP1, HADHA,
HDLBP, HGSNAT, HIP1, HIPK2, HM13, HMGCS1, HOOK3, IFNAR2, IGF1R, IGF2BP2, IGF2BP3, IGFBP3, IGFBP4, ILF2, ILKAP, IMMP2L, INO80D, INSR, INVS, IPO9, ITGB3BP, ITGB5, ITM2B, JARID2, KDM6A,
KIF13B, KIF16B, KIF5B, KIFC3, KMT2E, KMT5B, KPNB1, LAMA5, LGR4, LHFPL2, LITAF, LLGL2, LMNA, LPGAT1, LRMDA, LRP10, LRP12, LRPPRC, LUZP1, LYPLA1, MACF1, MACROD2, MAP1B, MAP2K4, MAP3K2,
MAP3K20, MAP4K5, MAPKAP1, MBD4, MCM3AP, MEF2A, MFSD6, MGA, MINDY2, MKLN1, MLXIPL, MNAT1, MON2, MORF4L1, MORF4L2, MOSMO, MPZL1, MTHFD1L, MTUS1, MUC5B, MYADM, MYO10, MYO1D, MYO9A, NACC2,
NCEH1, NCOA1, NCOA2, NCOR1, NDRG3, NDUFS8, NEMP1, NFAT5, NFIA, NIPBL, NKTR, NOL10, NQO1, NR2C2, NRG1, NRP2, NSMCE2, NTN4, NVL, OSBP, OSBPL8, PABPC1, PALLD, PANK2, PAPPA,
PATJ, PCCA, PCDH9, PCDHB16, PCED1B, PCLO, PCSK5, PDLIM5, PDPR, PDZD8, PER2, PITPNC1, PLA2R1, PLAUR, PLCB4, PLD3, PLEC, PM20D1, POGZ, POLR1A, POLR2A, POU2F1, PPARG, PPFIA1, PPM1B,
PPM1H, PREPL, PRKAG1, PRKCA, PRKD1, PRKD2, PRKRIP1, PROCR, PROSER3, PRPF40B, PSIP1, PSME4, PTGR1, PTPN11, PTPN12, PTPN2, PTPN4, PTPRG, PTPRJ, PYGB, QKI, RAB3GAP1, RABGAP1, RALA, RALGAPA2,
RALGPS2, RALY, RAP1B, RAPH1, RBM14-RBM4, RBM20, RBM47, RGS3, RHOT1, RHPN2, RIN2, RIOK3, RNASE1, RNF13, RNF138, RNF145, RNF149, RNF19A, RPL28, RPL38, RPLP0, RPS14, RPS27L, RPS3, RPS6,
RPS6KB1, RPS7, RPS8, RTF2, RUFY1, SCAF11, SCAF8, SCAMP1, SCD, SCN9A, SEMA3A, SEMA3C, SEPTIN6, SEPTIN7, SEPTIN9, SERPINA2, SERPINE1, SETDB1, SFXN1, SFXN5, SH3D19, SHANK2, SHLD1, SHLD2, SHTN1,
SIPA1L3, SLC20A2, SLC22A3, SLC23A1, SLC25A2, SLC27A2, SLC2A13, SLC2A3, SLC2A6, SLC33A1, SLC4A7, SLCO3A1, SLK, SLTM, SMAD3, SMARCAD1, SMARCC2, SMG6, SMOX, SMURF2, SND1, SNX4, SOAT1, SOS1, SP3,
SPACA6, SPAG9, SPC25, SPG11, SPRED1, SPRED2, SQSTM1, ST8SIA4, STARD7, STAT3, STK24, STK38, STT3B, STXBP1, SUPT16H, SUZ12, SYMPK, SYNCRIP, SYNE2, SYTL2, TACC1, TAF1D, TALDO1, TANC2, TAX1BP1,
TBC1D22A, TBL1X, TBL1XR1, TFDP1, TFPI, TGFBR2, TGOLN2, THRAP3, THRB, THSD4, THSD7A, TJP1, TLK2, TM9SF3, TMED3, TMEM131, TMOD3, TNFRSF10A, TNFRSF10B, TNPO1, TOGARAM1, TP63, TPM1, TPM4, TRA2A,
TRAM1, TRIM24, TRPC4AP, TTC1, TTC3, TTC8, TXLNG, TXN2, TYW1, UBA2, UBASH3B, UBE2E3, UBL4A, UBR4, UBXN4, UCK2, UGDH, URI1, USP15, USP25, USP9X, UTP6, UTY, VASP, VCAN,
VMP1, VPS13B, VPS50, VSIG10, VWA8, WDPCP, WDR33, WWC2, WWOX, WWTR1, XPO1, YAP1, YIPF4, YME1L1, YWHAQ, YWHAZ, ZBTB38, ZBTB4, ZFC3H1, ZMYM2, ZNF148, ZNF609, ZNF638, ZSCAN5A, ZZZ3

Gene list: A549 IVOSIDENIB 100NM 24H
